Rnaseq Analysis Nr0B1 Lof GSE89569 2
Homo sapiens, Enrichr library RNAseq Automatic GEO Signatures Human

Study: GSE89569
Set type: genes differentially expressed between conditions of a GEO RNA-seq study

Up-regulated or higher (250):
ABCA7, AC005077.14, ACAA1, ACOT8, ADAM9, ADD3, ADPRHL1, AGPAT4, AK9, ALAD, ALCAM, ALDH6A1, APLP2, ARID5B, ARRDC4, ARSD, ASAH1, ATF6B, ATL3, ATOSB, ATP1B1, ATP9A, B4GALT1, BAMBI, BCAM,
BMP2, BNIP3L, BTG1, CARF, CBLB, CCDC92, CD24, CD46, CD59, CD63, CDKN1B, CDS2, CEMIP2, CFH, CH507-42P11.8, CLK1, COPA, CPD, CPEB3, CPNE4, CREBRF, CRIP2, CSNK1D, CST3, CTDSP1,
CTSD, CXXC4, CXXC5, CYP4V2, CYRIA, DEPTOR, DGCR2, DIP2C, DNAH1, DNAJB9, DOCK5, DSC2, DUSP4, DUSP6, DYNLT3, EGFR, EMC10, ERGIC3, ERLIN2, ERRFI1, EXOC3, FAM107B, FAM174A, FBRS, FNIP1,
FOXQ1, FRAT1, FZD1, FZD6, GAA, GAREM1, GGT1, GHDC, GLMP, GOLGA2, GOLM1, GOLM2, GPR108, GPR137B, GRN, GTF2IRD2B, H2AJ, H2BC12L, H2BC21, HEXA, HHAT, HLA-C, HTRA1, IDUA, IFNGR2,
IFT70A, IGF1R, IQSEC1, IRF2BPL, ITM2B, JUP, KAT6B, KBTBD7, KIAA0040, KIAA0513, LAMB2, LAPTM4A, LMBRD2, LMLN, LRATD2, LRP10, LRP5, MAN2B1, MAN2B2, MANBA, MAP3K8, MEIS3P1, MFSD1, MFSD6, MIB2,
MMP15, MOB1B, MPPE1, MT-ND6, MTRNR2L1, MTRNR2L12, MTRNR2L4, MTRNR2L6, MTRNR2L8, MXD4, NATD1, NAV2, NDRG1, NFAT5, NHLRC3, NIPAL1, NPAS2, NRIP1, NT5C2, NTN4, NUDT16L2P, OAS1, ORAI3, P4HA2, PARM1,
PBXIP1, PCED1A, PDE4DIP, PEDS1, PGAP6, PIGG, PIK3CB, PJA2, PLAT, PLAUR, PLD3, PNPLA8, PNRC1, POC1B, PODXL, PPIC, PPP2R5A, PRKAA1, PTCHD4, PTPRB, RAB3D, RASA4CP, RBM43, RERE, RHOBTB3,
RNASET2, RP11-295K3.1, RPS6KA6, RXRB, SASH1, SERINC3, SESN1, SESN2, SGSM2, SH3BGRL3, SH3BP5L, SHANK2, SLC26A1, SLC30A9, SLC39A9, SLC41A3, SLC43A2, SLC67A1, SLC9D1, SLFN5, SORBS2, SPATA18, SPIRE2, SPSB3, SPTBN1,
STAT3, SUMF1, SVIL, SYVN1, TAPBP, TBC1D8, TCTN2, TK2, TLE1, TMED7, TMEM150A, TMEM219, TMEM45A, TMEM59, TMEM8B, TMTC2, TNFRSF10B, TOGARAM1, TRAPPC6A, TRIM4, TRIQK, TRPT1, TSPAN12, TSPAN31, TTYH3,
TVP23B, TXNIP, UBXN6, ULBP2, UTP14C, VEGFC, VGLL4, VPS13C, VWA1, WBP1L, WBP2, YIPF5, ZBED6, ZBTB4, ZDHHC4, ZER1, ZFAND3, ZFHX3, ZFTA, ZMAT3, ZNF362, ZNF444, ZNF618, ZNF827, ZNF862

Down-regulated or lower (250):
DHX33, CDCA5, SDHB, PHF5A, UNG, GINS4, WDR77, GATA2, PARP2, SNRPB, ARHGAP11B, HSP90AA1, DBF4, CDC7, JPT2, NAV3, POP1, MTFR2, CDT1, DBF4B, VRK1, UBASH3B, HMGN2P5, DNMT1, CKAP2L,
USP39, TRMT6, PPID, NUDC, NSD2, C5orf34, PNP, STARD7, LBR, DHX37, CCT8, MARCHF4, DDX39A, DNA2, BRCA2, NUP153, SAAL1, SLC37A4, RFC3, KNTC1, IVNS1ABP, RFC4, CEP128, MRPL35, XRCC2,
SGO1, CETN3, POLE2, DDX12P, ACD, SENP1, CPAP, CIP2A, GCLM, SPDL1, MAGOHB, CENPU, MAK16, SSRP1, PFDN2, LIG1, BRMS1, HAUS1, AC243587.1, KPNB1, PLK4, EXOSC8, TUBA1C, UTP6, DAZAP1,
ASF1B, BLM, CDC25A, SRSF7, SKA1, ATAD2, PRMT1, ANLN, FANCG, FANCM, C11orf98, ZPR1, PPIH, LMNB2, STIP1, PSMC3IP, INCENP, FEN1, MTHFD1L, GLE1, GEMIN2, FBXO5, NDC1, ATAD5, MELK,
PSMG1, ERVMER34-1, PRIM1, LARS2, BRCA1, HAUS5, HNRNPH3, PDSS1, NOL7, MTHFD2, MSH6, EBP, TICRR, IDH3A, NUP54, SRSF1, RAD51AP1, APOBEC3B, SORD, STIL, LYAR, SLIRP, STMN1, PA2G4, LRR1,
TRIP13, ACAA2, DCPS, POLR1G, RHNO1, TYW3, H2AZ1, LSM5, ZWINT, DHFR, XPO4, HNRNPA2B1, TPX2, CCDC34, SLC19A2, CWF19L1, GMNN, PPIF, ESPL1, SSBP1, AHSA1, POLD1, PRKAG2, NUDCD1, RP11-673C5.1,
BUB3, CKS1B, NEMP1, WDR76, FAF1, DRG1, POLQ, TRA2B, RPF2, HASPIN, E2F1, WDHD1, GINS3, EZH2, TMEM109, SMC1A, PITHD1, NOP58, MTERF3, ENOPH1, SRSF2, SNRNP40, RRM1, MYBL2, AKR1B10,
EIF4A1, SACK1D, SHMT1, CACYBP, AKR1B1, MTIF2, RBL1, PCLAF, XRCC3, BUB1B, CCNB1, EXOSC9, ORC1, SORD2P, ATRIP, UBE2C, HNRNPDL, CCNB2, SKA3, DCAF13, GINS2, IFI44, KIF20B, AUNIP, CHTF18,
HMOX1, RANBP1, CSE1L, TUBB4B, TTC4, NT5DC2, YARS1, SOWAHC, MAD2L1, TEX30, TCERG1, NOL10, CENPK, NUP85, RPAP3, FIRRM, DDIAS, TCOF1, CHAC2, MCM3, MCM10, DUT, NCBP1, GNL2, E2F4,
CCDC88A, ARHGAP11A, RRM2, TUBB, ESF1, SNRPD1, ALYREF, NOL6, UTP15, RMI2, RP3-461F17.3, POLA2, CDC45, MCMBP, RPA2, CLSPN, CENPN, CHCHD4, LOXL2, RP11-466H18.1, TOMM40, ESCO2, EFTUD2, NOC2L, NUP160
